Organism: Homo sapiens
Source: Harmonizome dataset Carcinogenome Chemical Perturbation Carcinogenicity Signatures
Set type: small molecule perturbation
Association: gene-small molecule perturbation associations by differential expression of gene following small molecule perturbation
Measurement: gene expression by L1000 assay

Increased expression (15):
- CXCL2 (C-X-C motif chemokine ligand 2)
- AGR2 (anterior gradient 2, protein disulphide isomerase family member)
- SNAP25 (synaptosome associated protein 25)
- OLFML2B (olfactomedin like 2B)
- MSRA (methionine sulfoxide reductase A)
- AXIN1 (axin 1)
- WIF1 (Wnt inhibitory factor 1)
- ABCC5 (ATP binding cassette subfamily C member 5)
- HBA1 (hemoglobin subunit alpha 1)
- PSMD10 (proteasome 26S subunit, non-ATPase 10)
- HBB (hemoglobin subunit beta)
- ZMIZ1 (zinc finger MIZ-type containing 1)
- CXCL3 (C-X-C motif chemokine ligand 3)
- RABL3 (RAB, member of RAS oncogene family like 3)
- LOC112694756 (uncharaterized LOC112694756)

Decreased expression (18):
- GDF15 (growth differentiation factor 15)
- TEX10 (testis expressed 10)
- CD58 (CD58 molecule)
- NRIP1 (nuclear receptor interacting protein 1)
- NPDC1 (neural proliferation, differentiation and control 1)
- HMG20B (high mobility group 20B)
- MELK (maternal embryonic leucine zipper kinase)
- PMM2 (phosphomannomutase 2)
- KIF14 (kinesin family member 14)
- ADI1 (acireductone dioxygenase 1)
- IARS2 (isoleucyl-tRNA synthetase 2, mitochondrial)
- AKR7A2 (aldo-keto reductase family 7 member A2)
- TENT4A (terminal nucleotidyltransferase 4A)
- SQSTM1 (sequestosome 1)
- DMRT1 (doublesex and mab-3 related transcription factor 1)
- AKR7A3 (aldo-keto reductase family 7 member A3)
- CANT1 (calcium activated nucleotidase 1)
- LRIG2 (leucine rich repeats and immunoglobulin like domains 2)

Gene list: CRCGN016_MCF10A.WT.HP_24H:J10
dimethylnitrosamine 99.3 um perturbation at 24 h in MCF10A.WT.HP (Carcinogenome)
